Gene set: Metabolic Pathways Genes Changed In Astrocytes Vs Neurons PMID17989291
Species: Homo sapiens
Database: Enrichr library HDSigDB Human 2021
Study: PMID:17989291
Set type: gene signatures collected for Huntington's disease research
Resource: https://www.hdinhd.org/

Genes (59):
PKM GYS1 PGK1 GOT1 GLUD1 IDH3G PFKP IDH3B PFKL PGAM1 SLC25A12 ENO1 PYGB CS MDH1 GOT2 ACO1 BPGM ENO2 GPD2 PGAM4 HK2 OGDH TPI1 GLUL
PYGM SDHC SDHA PC GPD1L SUCLA2 PGM1 DLST SUCLG1 GLS PFKM IDH3A PGM5 ALDOA PGM2L1 GPD1 SDHD GPI LDHB ME1 HK1 ME2 ACO2 SUCLG2 FH
GAD1 OGDHL G6PD SDHB PYGL MDH2 ALDOC UGP2 GLUD2
